HAND1 (DataSet_03_459)
Homo sapiens, KnockTF

Method: differential expression after knockdown or knockout of a transcription factor or cofactor; direction is not given

Most changed genes, in the source's order (500):
TNFRSF8, CIMIP2A, PTPRT, SLC5A9, GALR1, RYR2, SUCNR1, ABCB5, ADAMTS20, PTRH1, PROM1, GRIA2, FCRL5, UNC80, BANK1, CADM2, PLD5, TMIE, ADARB2, HLF, GSG1, FBN3, C3orf49, OR51E1, UNC5C,
COL6A6, SNORD105, OR2A12, XKR7, GDA, ACE, POU5F2, NR1H4, TRPM5, GPC4, CTTNBP2, DOK5, CRX, CRYBA1, OCM, ENAM, ABCC12, FAM135B, SPINT4, TMEM130, USP50, FUT9, HS6ST3, SHISA6, FCGR3A,
SNORD11, SCARNA7, MAOB, LGI2, GKN1, NPAS4, SPN, TTC29, USP2, MYBPC2, ZFR2, CEACAM5, ATP4A, CLNK, PRMT8, DLX2, TNFSF11, DPP6, CRB1, PAX3, NLRP12, SCN2B, CLCA3P, CHODL, NTNG1,
OR2K2, ANO5, AGXT, ST8SIA3, OR56A1, KCNH7, CLCNKB, HMX2, BEND4, ZAR1L, MIR760, CXCR2P1, RBP3, MIR382, SH2D3C, DTX1, SLCO5A1, PPFIA2, SNTG1, MYL3, ADRA1B, OPTC, SNORD114-4, CRIP1, BAALC,
STAB1, FGF10, CNGB1, TBX21, TXK, RBFOX1, OR1I1, ANGPT4, SLC1A6, HPN, RUNDC3B, KCNQ4, MPL, AIPL1, SAG, CD180, PLCZ1, STON2, DLX1, LIX1, DNAJC5B, CNTNAP4, CPB1, TMPRSS15, DPYSL5,
KCNJ9, FCAMR, CAPN13, ADAD1, TMC1, SVOP, PRR15L, OR1F1, COL22A1, MZB1, LGALS9C, MS4A10, NLRP13, CD34, HIGD2B, WT1-AS, C5orf47, GJB5, ESRRG, GGNBP1, MIR26A2, ZNF705G, PSG7, BCKDHA, RNY4,
SCARNA9, SNORD53, TPTE2P2, PRICKLE4, CHN2, SPP1, CPXM2, CMTM2, RP1L1, ZACN, MDP1, DOC2GP, CHDH, ERG, RIMS2, KLHL30, ZIC2, NOS1, CACNA1I, TMEM176B, SIM1, NME5, MMP8, CASP5, PPP1R3A,
EN1, TMEM74, PPP1R14D, PSG6, SCN4B, C11orf42, OR52A1, IKZF1, HBA2, PKD1L3, PHACTR3, ITK, SPINK7, PIK3AP1, GLYATL2, SLAMF8, B3GALT2, SLC2A2, TMC8, SCNN1B, SEMA3E, MUSK, ITIH5, SYCP3, GPA33,
PKNOX2, RASSF6, IGF1, PEG3, FAM41C, IYD, HHATL, COL23A1, NPFFR2, CTNNA2, CD84, TRPC5, PAX2, IGSF9, CHRNA4, ATP1B4, F9, CACNA1F, CCL22, CPVL, RASAL1, IL26, GLP1R, BTNL8, KCNJ13,
ZNF541, OLFM3, EDN3, ZBP1, IRGC, OPN5, GNRH2, TSKS, WDFY4, CNTN6, PRH2, EMX1, EDAR, TBR1, BAAT, GCM1, PAK6, CYP2C9, SRRM4, SLC24A4, VWDE, ZAN, NPFFR1, CYP17A1, DRD2,
CD8A, OTOA, SLC28A1, ITIH3, PM20D1, TDRD10, GABRG1, GRIK3, ENPP6, CAGE1, KLKB1, DIRAS2, TRPV6, CLDN3, HEPACAM, ZC3H11D, WDR72, C16orf46, C3P1, HSPB2, OR2M4, ECEL1, PAH, ABCD2, EVX2,
DPP10, KLHL38, GPX2, BEND2, UBE2U, ERBB4, ITLN1, REDIC1, MAB21L1, ZNF716, TMEM95, C15orf32, C6orf58, KPNA7, LYG2, CYP4F2, SLC36A2, RGS7BP, CCK, CIDEC, CDHR4, P2RX2, OSTN, TMC3, AADACL3,
SNORA23, OR2L2, LCN8, PRR20A, SERPINB11, HBA1, TRIM71, MIR181B1, KRTAP2-1, CEACAM16, IQCJ, AZGP1P1, MIR1180, POM121L10P, OR52I2, CYCSP52, NRADDP, CKMT1B, GTF2A1L, PSG4, PTPRVP, FAM66D, ZNF878, ESPNP, SNORD114-21,
DGKK, HNF1B, ELAVL3, ARC, SLIT1, CCDC85A, ST6GALNAC1, CDH19, IL12RB1, OSM, CCKBR, TRPM6, NDP, ZC4H2, AANAT, IRS4, PRPH, MED12L, STXBP5L, TTBK1, GSDMC, CHST9, NLRP14, ARMC3, SLN,
SIX2, AQP4, COL6A5, HSD11B2, CLEC14A, YIPF7, EPGN, LCK, PIWIL3, CD300E, SLC24A5, SLC30A10, EPS8L3, SNORD20, MIR659, VENTXP7, SIGLEC14, PDXDC2P, PLEKHB1, MESP1, BTLA, NTRK2, PLXDC1, TTYH1, MIR3605,
ZNF98, DPY19L2P4, SMPDL3B, ADAM20, EPHA7, SYT8, BATF, ART3, DNAH3, FNDC1, SLC6A5, ARL9, HAR1A, BCAR4, TSIX, NPL, NCAN, TRPM8, GABRA2, NPY1R, HKDC1, ASPA, FOXP2, KLHL13, XK,
SYT1, ZDHHC15, CRYM, NCALD, GAPDHS, TFEC, PRR4, SLC17A2, PLS1, RGSL1, HS3ST2, ANO3, UGT2A3, RAPGEF5, DMRT1, MARVELD3, TMEM108, LPAR4, LCN2, CAPSL, SORCS3, ACAN, LAD1, ASGR2, HESX1,
AQP7, NELL1, ALOX12B, EPHA10, SNORA5C, TMEM200C, CAPN14, GCGR, HLA-DPB1, NFAM1, LEF1, ARL13A, ANO9, EYA4, SLCO2B1, AQP10, ATP6V0D2, CTRB2, TTLL6, TMPRSS2, RAET1G, PCDHA2, POU5F1B, ADAMDEC1, FRMPD1,
CMA1, CDH23, TNNT3, RHBDL3, MAPK4, RSPH1, CA3, OR5B12, AGAP5, HOXC5, KCNA2, VWC2, TBC1D28, ANKRD35, FAM66A, HPCA, CALML6, VTRNA1-3, KCNQ2, SEMA5B, APOH, TDRD1, SEL1L2, HAMP, PIP5K1B,
FZD10, C9, KNG1, GRB14, INSL6, BARHL1, TCF15, RIPK3, MYO1G, CH25H, PLA2G12B, SLAIN1, SLC14A1, FLG2, CNDP1, TEX12, ATP6V1G3, GRAP, HPD, CRYAA, FAT3, UGT1A6, AQP2, GPD1, IL13
